BRD-K72531838
Homo sapiens, Harmonizome dataset LINCS L1000 CMAP Chemical Perturbation Consensus Signatures

Set type: small molecule perturbation
Association: gene-small molecule associations by differential expression of gene following small molecule perturbation
Measurement: gene expression by L1000 assay

Increased expression (219):
LOXL1, RNF31, GSTM1, ENTPD6, NTM, DEAF1, YJU2, NR6A1, LIMD2, BAHCC1, PHF7, SUGCT, PEX16, CAB39L, MEGF8, NT5C3A, SHC3, ADAM19, FAT2, RBM15B, RAPGEF1, DMD, PTBP3, SMG5, NSMF,
SPEF1, COPE, ABR, ECSIT, BCL7A, CEBPA, ARMC6, GSTM2, B4GALT7, RAB14, XRCC3, KPNA3, MRPL23, KIF1C, TCEA1, PLPPR3, PYGB, GPX4, ABCA4, NIPBL, PRMT2IP, ACTA2, DYRK1B, BARX2, GTF3C5,
IZUMO4, RPL36, RFX2, CACNB4, GATA2, CORT, GMDS, GNA15, MAP4K2, NRG2, ZBTB32, ZNF195, GADD45GIP1, CDT1, CTSD, LRP3, EHF, ZNF443, GMEB1, ISG15, PRSS23, NACC2, SWAP70, CR2, HDHD3,
CD82, PLAAT2, GTF2F1, HEY1, ZFTRAF1, FUT3, P2RX3, ASMTL, CD70, SLC1A3, PTGES2, GPX1, IRGQ, RNF115, MCM4, MYO9B, MEGF9, SH3GLB2, ACVR2B, DTX4, MGAT3, RARRES2, THOP1, SERPINA3, TRIM5,
STK17B, ENDOD1, INPP5D, MGAT4B, HNF1B, SLC35C1, C3, IRF5, HMHB1, UBR5, EXTL3, TUSC2, ADH1B, CLDN8, PLCH2, TMEM259, RRAS2, ZNF358, PLXNB1, TERT, LRRC40, PPP1R13L, CCDC85B, ILK, MYBPC3,
MUC5B, POLG, FDXR, CEP57, PIK3R1, SLC35D1, TPM4, LZTS3, AOX1, SSNA1, TGIF2, SLC37A1, HERC6, PPP6R1, ZFP36L1, RASSF7, HRAS, HPD, TRAK1, PARD3, ANAPC15, SPON1, ATP7A, PEA15, DLGAP5,
NOP14-AS1, IFNAR2, LTA, ELAVL1, BAX, POSTN, SPP1, CHIT1, CTNNB1, ADGRF1, ADISSP, WDR18, SPAG8, RRP9, NFKBIB, HES2, EBI3, TMSB4Y, SLC1A2, CSK, FRY, FSTL3, NR2E1, ARID5A, SH2B2,
CDK6, AZIN1, TRIP10, TMOD3, CHMP1B, WSB1, GFER, LSM12, CEPT1, ST6GALNAC2, F7, TKFC, FUT6, TREM1, IFRD2, DZIP1, FTCD, HOXC8, KCNQ1, LILRA4, LTBP2, GSTP1, PPP4R3A, VPS13D, PYY2,
SPIDR, P2RY2, ZDHHC24, ATP2B2, C21orf91, IPO7, ATP10A, FOXP3, ADRA2C, IFI30, TAGLN, CDK9, TOX4, SASH3, RNF2, FZR1, LGALS3, RAB3D, RAB2A

Decreased expression (216):
GLYR1, PIGG, NFS1, TBC1D19, UFSP2, ECI2, BTN3A3, APP, PPWD1, RBM28, FGF2, SEPTIN2, STX2, IL11, NEMP1, GTPBP2, TOM1L1, CHMP3, GNS, ARHGAP25, KERA, CROCCP2, STK32B, RNF114, BTN2A1,
KLHDC10, SMARCA1, ADD3, NVL, HARS2, QTRT2, NFE2L3, ZNF767P, AIRIM, CKAP4, ANKRD55, DIDO1, ARHGEF2, BEX3, CNOT2, GLCE, LY6G6C, PLA2G12A, TRPA1, MYEF2, UBB, TNPO3, ZCCHC8, CSTF2T, GALNT11,
SEMA3A, TCF12, BBS9, STX16, TPK1, PIGK, RTL8C, MED8, HEATR3, DDX27, EZH2, SLTM, TMEM186, ALDH1A2, HFE, UPF3B, GNG12, SART3, ITFG1, MSL3, NECAP1, ERAP2, PRKAB1, MOCOS, HNRNPA1,
RPAP3, GSAP, VPS50, SFT2D2, STX18, KPNA6, ASB9, CD34, DNMBP, DEFB4A, TTI1, CENPI, CHEK2, PRKCQ, HSPA1A, CCND3, RIOK2, MYLIP, ICMT, DDX23, ZKSCAN3, FN3KRP, PGRMC2, TMSB15A, PDE4C,
PPP2R5A, SCML2, NAV3, KCNH2, POGLUT1, H2BC21, BTN3A2, ZNF280A, ZW10, LARP4, ZNF770, COL2A1, KRTAP4-7, MAGEL2, SPG7, CSRNP2, CSAD, TAS2R8, COBL, PCSK1, CNTLN, IGF2R, TP53I11, BDNF, PI4K2A,
RTL8A, BTG2-DT, WDR33, EHHADH, OLFML3, ACSM3, HIBCH, HOXA2, ERLIN1, TBC1D30, DHX15, SLC33A1, PPT1, IL11RA, CLCN3, ZFP69B, IQCB1, TAF1A, AOC2, DCTD, CISD1, CCDC15, CD302, ARSB, STK38,
CYP2B6, BTN2A2, EDRF1, EDN3, ZRSR2, ADAMTS9, RNF5, ARHGAP45, ADAMTS12, ACO1, DDX10, NAP1L2, UGT8, IST1, RNF8, MAP3K7, B4GALT4, HSPBAP1, PRKACB, NDUFA10, PPP1R11, MC3R, NES, FEZ2, GALNS,
SEMA3E, EIF2B1, SNX2, LINC00115, GNG11, CENPQ, BANP, RRP15, DMP1, ZKSCAN4, MCM2, HPF1, LUC7L3, H2AC8, BTN3A1, CHST10, TMBIM6, ZNF302, SCG5, JADE1, DNAJC24, SLC25A21, TTC17, NECAP2, DXO,
STAG1, EIF2B3, TRMT2B, NSUN7, OR12D3, JARID2, RTCB, PNISR, LCOR, UTP25, PIK3C3, PRAME, AP3M2, CLCC1, TRIP4, FSTL4
